# BRD-K76810206_-666_HT29_6.0_h_10.0_um

Organism: Homo sapiens
Source: Harmonizome dataset LINCS L1000 CMAP Signatures of Differentially Expressed Genes for Small Molecules
Set type: small molecule perturbation
Association: gene-small molecule associations by differential expression of gene following small molecule perturbation
Measurement: gene expression by L1000 assay

Increased expression (30):
ACLY, ALDH1A1, CDH1, CRISP3, CST6, CXCL5, DPP4, FADS1, HERPUD1, HMGCR, HSPA1A, IDI1, IL1R2, INSIG1, KRT6A, LDLR, LGR5, MS4A3, MSMO1, NSDHL, QPCT, SCD, SCN3A, SCUBE2, SERPINB9,
SQLE, TACSTD2, TXNDC9, VCAN, XBP1

Decreased expression (26):
- 1060P11.3
- ATP8B1 (ATPase phospholipid transporting 8B1)
- C1QA (complement C1q A chain)
- CDC42 (cell division cycle 42)
- CPE (carboxypeptidase E)
- DKK3 (dickkopf Wnt signaling pathway inhibitor 3)
- EIF5A (eukaryotic translation initiation factor 5A)
- FRZB (frizzled related protein)
- GATAD1 (GATA zinc finger domain containing 1)
- GLUL (glutamate-ammonia ligase)
- GPM6A (glycoprotein M6A)
- GPNMB (glycoprotein nmb)
- HNRNPL (heterogeneous nuclear ribonucleoprotein L)
- IFRD2 (interferon related developmental regulator 2)
- MZT2B (mitotic spindle organizing protein 2B)
- NPIPB3 (nuclear pore complex interacting protein family member B3)
- PEG3 (paternally expressed 3)
- PKN2 (protein kinase N2)
- SCAND1 (SCAN domain containing 1)
- SELENBP1 (selenium binding protein 1)
- SET (SET nuclear proto-oncogene)
- SLC16A3 (solute carrier family 16 member 3)
- SMARCA4 (SWI/SNF related BAF chromatin remodeling complex subunit ATPase 4)
- SULT1A1 (sulfotransferase family 1A member 1)
- VEGFA (vascular endothelial growth factor A)
- YWHAE (tyrosine 3-monooxygenase/tryptophan 5-monooxygenase activation protein epsilon)
